Set: BRD-K14609189_3-(5-{[3-(4-methoxy-2-methylphenyl)-1-phenyl-1H-pyrazol-4-yl]methylene}-4-oxo-2-thioxo-1,3-thiazolidin-3-yl)propanoic acid_A375_6.0_h_10.0_um
Species: Homo sapiens
Database: Harmonizome dataset LINCS L1000 CMAP Signatures of Differentially Expressed Genes for Small Molecules
Set type: small molecule perturbation
Association: gene-small molecule associations by differential expression of gene following small molecule perturbation
Measurement: gene expression by L1000 assay

Increased expression (16):
TMEFF1 RAMP1 IPO13 SLC24A3 RGS13 CPS1 MYRF PELI1 PDE10A IRAG2 SUPV3L1 PIK3C2B FN1 ADIRF CPE PEG3

Decreased expression (14):
1060P11.3, CXCL1, CXCL8, HOXB2, IER3, IFI44L, IGKV1-5, IGL, IGLJ3, KRT1, LAPTM4B, PACSIN2, TNC, UBE2S
